Organism: Homo sapiens
Source: CM4AI KOLF21J CRISPRi Gene Perturbation Atlas, Harmonizome

Up-regulated genes (238):
ABCA8, ABCG5, ACAN, ADAT3, ADCY8, ADGRE3, ADH1A, AGAP2, AHCY, AKR1B10, ALLC, ANKRD62, ANKRD63, ANXA8, APOF, APOL1, AQP8, ARFGEF3, ATOH7, BEX5, BIN1, BLK, BNIP5, BPIFC, BTC,
BTG4, C1orf87, C1QL2, C1QTNF9, C1QTNF9B, C3AR1, CALCA, CALHM1, CARD16, CATSPERZ, CBLN3, CCSER2, CD226, CD2AP, CD5, CD79A, CEP295NL, CFHR5, CLEC17A, CLEC18A, CLIP4, CLMP, COLEC10, CRYGA, CSAG1,
CSNK2A3, CTAGE4, CXCL13, DAB2, DAPP1, DDX53, DLK1, DNAAF8, DNAH10, DRD5, EARS2, EID1, ELL, ELOVL3, ELP2, ERCC8, FADS6, FAM43B, FASN, FGF18, FITM1, FLRT3, FOSB, FOSL2, FOXP3,
FXYD3, GCNT3, GDPD3, GGT7, GIPC3, GML, GNAT1, GNRH2, GOLGA8M, GOLGA8R, GPBP1L1, GPR83, GTPBP4, H2BW1, HAMP, HEATR9, HHIPL2, HNF1B, HRH4, HSD3B2, IGIP, IL1R2, IP6K3, IRAG2, IRGM,
IRX1, ISM2, ITGBL1, IVD, IYD, KAZALD1, KCNA5, KIF19, KLF13, KLRF1, KRT17, KRT27, KRTAP13-4, KY, LAPTM5, LIMK2, LONRF3, LRRC63, LY6H, LY6K, LYPD5, MAGEA2B, MBD3L3, MGAT4D, MKRN3,
MPO, MS4A15, MS4A7, MSH6, MYO15B, MYO1G, NANOGNB, NEB, NFE2, NKAPL, NPIPA3, NPIPB9, NRAP, NXF2B, ODAPH, OLIG3, OR14A2, OR1R1, OR56A4, OSR2, OTOP2, P2RX6, PATE2, PAX8, PCDHB8,
PCDHGB5, PDE6A, PDE9A, PDZD7, PDZD9, PEAR1, PEX12, PKD2L1, PLA2G2C, PLEK2, PLPP2, PNMA6F, PRDM16, PRDM7, PRELID2, PRND, PRPH, PRR18, PRR35, PRSS55, PSMA8, R3HDML, RABGAP1, RASSF10, RGS12,
RNASE6, ROR1, RPEL1, RSPO1, S100G, SCGB3A1, SCNN1G, SEL1L2, SFTPB, SLC16A6, SLC22A6, SLC22A7, SLC25A41, SLC26A4, SLC2A2, SLC39A12, SLC4A1, SLC6A1, SP140, SPATA22, SPDYE2, SPEGNB, SPINK13, SSTR1, SSTR3,
STK32A, SUPT4H1, SYCP1, TAGAP, TAS2R43, TDRD10, TENM4, TIPE1, TLR6, TM4SF19, TNFRSF13B, TNFSF10, TPH1, TPM4, TPPP2, TRAF3IP3, TRIM29, TRPM8, TSPAN19, TTC39A, TUBB1, TXLNB, TXNDC8, TYR, VCX3A,
VMO1, VSIG10L2, VSX2, VWA3B, VWA7, WFDC6, XRCC3, ZBTB7A, ZC3H11B, ZC3H11C, ZDHHC3, ZNF446, ZNF560

Silenced gene: CARHSP1
